Organism: Homo sapiens
Source: Harmonizome dataset LINCS L1000 CMAP CRISPR Knockout Consensus Signatures
Set type: gene perturbation
Association: gene-gene associations by differential expression of gene A following perturbation of gene B
Measurement: gene expression by L1000 assay

Increased expression (250):
DEFB1, CSTA, PCNA, TFPI2, HOXC6, TNC, SERPINA1, LYZ, CRYAB, HAL, BLTP2, GPX3, CA2, MCAM, F3, CPE, MMP9, ADIRF, ALB, EIF5A, PDZK1IP1, FXYD2, KRT15, KCNJ16, G0S2,
RBM47, CXCL12, IKBKE, ARG1, BBOX1, ETFB, MAFB, MAL, CA12, IGFBP5, RAB13, UGT2B28, AKAP12, TUBB2A, VDAC1, MT1H, CRIP1, FGB, CD200, LTF, PI3, MAOB, VNN1, DHRS2, LCP1,
HSPB8, TCF7, FN1, DNTT, RHCG, COL6A1, COL6A3, TBL1X, CLDN10, DUSP5, NPIPB3, SERPINA3, ZNF721, FKBP5, SPON2, THBS2, CRYBG1, SPRR2B, ATF3, BLNK, MTF2, F2RL1, SERPINB2, CFD, PRNP,
ENPP2, PITX1, SLC1A1, H1-0, MT2A, TFPI, BHMT, TFF1, MT1F, IL6R, TIMP1, MT1HL1, FGFR1, RXYLT1, FST, CDKN1A, DEFB4A, PLIN2, CP, ALDH1A3, RRAGD, NEAT1, TSC22D1, MT1G, CCL19,
RCBTB2, AHSG, NHERF1, CPVL, AGT, SPRR3, COL9A3, TACSTD2, BHMT2, TEX10, GRN, LGALS2, EIF2S3, GALNT6, MPO, GATM, ADA, MT1E, SKAP2, SLC25A46, PPP1R16B, CXCL13, GLDC, NPTX2, CITED2,
SAT1, TMBIM6, NOP56, DNAJA3, C7, KLF6, ALDH8A1, ATP2B1, IL1RN, TYMS, PYGB, COL6A2, ZNF160, ANXA5, SH2B2, AK4, FABP7, ZNF665, FABP5, FGA, CANX, TARP, FHL1, ELOVL2, HELLS,
CRP, XIC, GLYAT, CDH16, KMO, RAB25, TFDP1, SELL, SCGB1D2, CDC25A, SSBP1, CD40, SHMT1, SNRPB2, RUFY3, PRR11, MUC5AC, SPRR1A, DSE, RCAN1, ADM, APOBEC3A, SFRP1, FAM222B, TPD52L1,
CTSG, GBA3, CHD1, PSAP, BTF3P11, POLDIP2, NFIB, LITAF, LY6D, ELF1, MAP3K7CL, PLA2G2D, IL6ST, PRPF4, DMTF1, CKS2, FOSB, MS4A1, PDZK1, CORO1C, CLEC11A, BEX4, SELENOP, DLD, HPRT1,
EGR1, RRM2, SALL1, ANXA2, FGL1, CGRRF1, CRCT1, DSG1, GLTP, REG1A, DCT, CYP2E1, DHFR, IL17RB, ORM1, APOA2, LTB, POU5F1P3, MGAM, POU5F1B, RAB29, EGR3, S100A12, S100A10, KRT14,
RPN2, SLC43A3, RETREG1, ALDOB, SERPINB8, LGALS3, POLR2D, TOP1, CLU, PMAIP1, PXDN, ZNF83, TMBIM4, CTBP2, ATP10D, CXCL6, IL7R, ETS1, MICB, MPHOSPH8, PDK4, MKNK2, SERPINB3, EZR, MRPL18

Decreased expression (249):
ANOS1, SEMA3C, CLIC5, AKR1C3, DIPK1A, CDC42EP3, LGR5, CEACAM6, CYP4B1, GNAS, GRIA2, SMAD7, KLF5, COL4A5, RNASE1, MNAT1, MICAL2, GPRC5A, MEIS1, PIP5K1B, SERPINI1, AUTS2, SOX11, BIRC2, TRAPPC3,
HLA-DQA1, DST, PDLIM1, FXYD3, MSLN, REEP1, C1QB, NDNF, DEPTOR, SFTPD, ANXA3, ID1, TPSAB1, SFRP4, LTBP2, DACH1, NACC2, PODXL, ACSL5, SDC1, WT1, RAI14, TOX3, LMO3, ASPN,
NXN, PTGER4, HPGDS, DCN, TXNDC9, PDZD2, GNA11, TGM2, KCNK3, ELOVL5, SLC38A10, MFAP5, RPS6KA2, TSKU, KIFAP3, NEDD9, PBX1, DAPK1, MECOM, COMP, GSTA4, RNF43, SMAD6, KRT7, MAP7,
SPRY1, GALNT1, SCGB1A1, ROCK2, AAMDC, OXA1L, PLD3, KIF5B, G3BP1, CDR2L, CACNA2D2, COL11A1, GPC4, POGK, SV2C, MSRB2, ZFP36L2, SMYD3, EPB41L4B, CHST1, FPGS, WDR7, PLXNA2, RABAC1, RPS4Y1,
NEBL, GPR161, LRP5, SFN, GTF2IRD1, PON2, ADGRF5, RTN2, VSIG4, VLDLR, ST6GALNAC5, NVL, KDM5D, ISLR, UGDH, TST, TAX1BP3, MACF1, USP6NL, LAPTM4B, TNNC1, STMN2, RERE, TM9SF3, CCN2,
PON3, PTPRK, MLLT3, ENC1, LAMP3, TNS3, FLRT3, HERC2, ADO, EPYC, CLIC3, RHOBTB1, TENM4, RAB23, MRPS2, LIMCH1, CERS6, PPIC, GPSM2, PIEZO1, SYT1, ANKRD27, CCDC92, RAB6A, PBX3,
C2CD5, SLIT2, SFTPB, EFNB2, TFAP2A, LRIG1, CLIP2, RAB33A, PENK, THAP12, ELN, PLCE1, LAMC2, LBH, BTBD3, VANGL1, ABCC10, LAMP5, ASAP2, KCNS3, SMYD2, SCUBE2, RGCC, ABCC3, NR1D2,
CD58, DYNC2H1, ZMIZ1, NBAS, TCEAL1, PAIP1, VPS45, CYBRD1, NINJ2, PDGFC, RNF144A, ZNF423, KANK2, DEXI, MEX3D, TULP4, PIK3C2B, AKR1C2, MCTP1, SIX1, DNAJB6, ITGA4, SNAP25, XYLT1, PRKCA,
SGMS1, HPGD, FOXA2, MEIS2, HEXA, MFAP2, AKR1C1, NPR3, LGSN, AKR7A2, SIX2, IQCE, NCKAP1, STK38L, PCP4, ARHGEF12, SOX17, TMCC1, AGAP1, YARS1, UVRAG, CSF2RB, CTNND1, NELL2, CDC42BPA,
KRT20, INPPL1, XK, TRIM29, TMEM147, AGRN, TRIO, CDH5, SLCO1B3, NEFH, XCL1, TRIM44, MAP7D1, ENO2, LRRN3, CTSZ, CLNS1A, ELP1, ESRP1, BMI1, MYH11, MYOF, GREM1, LYPLA1

Gene set: PRPS2
phosphoribosyl pyrophosphate synthetase 2. This gene encodes a phosphoribosyl pyrophosphate synthetase that plays a central role in the synthesis of purines and pyrimidines. The encoded protein catalyzes the synthesis of 5-phosphoribosyl 1-pyrophosphate from ATP and D-ribose 5-phosphate. Alternate splicing results in multiple transcript variants. [provided by RefSeq, Mar 2010] (NCBI Entrez Gene Database, 5634)
Link: https://ncbi.nlm.nih.gov/gene/5634
